EVEROLIMUS
Homo sapiens, PTMsigDB

Category: sites that change under a drug in P100 assays

Proteins with sites that go up (55):
- ACIN1 (apoptotic chromatin condensation inducer 1): S561 up
- ADAR (adenosine deaminase RNA specific): S825 up
- AKIRIN2 (akirin 2): S21 up
- ARHGAP31 (Rho GTPase activating protein 31): S954 up
- ARHGAP35 (Rho GTPase activating protein 35): S1179 up
- BAG3 (BAG cochaperone 3): S279 up
- BCLAF3 (BCLAF1 and THRAP3 family member 3): S139 up
- C9orf78 (chromosome 9 open reading frame 78): T253 up
- CAMSAP3 (calmodulin regulated spectrin associated protein family member 3): S334 up
- CHD1 (chromodomain helicase DNA binding protein 1): S1689 up
- CNOT12 (CCR4-NOT transcription complex subunit 12): S672 up
- DPYSL2 (dihydropyrimidinase like 2): T509 up
- HMCES (5-hydroxymethylcytosine binding, ES cell specific): S295 up
- HSF1 (heat shock transcription factor 1): S363 up
- HUWE1 (HECT, UBA and WWE domain containing E3 ubiquitin protein ligase 1): S1084 up
- IGF2BP2 (insulin like growth factor 2 mRNA binding protein 2): S164 up
- INO80C (INO80 complex subunit C): S26 up
- LIN54 (lin-54 DREAM MuvB core complex component): S310 up
- MACF1 (microtubule actin crosslinking factor 1): S4496 up
- MAP1S (microtubule associated protein 1S): S582 up
- MAP3K11 (mitogen-activated protein kinase kinase kinase 11): S524 up
- MARCKSL1 (MARCKS like 1): T85 up
- MIDEAS (mitotic deacetylase associated SANT domain protein): S923 up
- MPRIP (myosin phosphatase Rho interacting protein): T542 up
- MTUS1 (microtubule associated scaffold protein 1): S1245 up
- MYO9B (myosin IXB): S1935 up
- NOLC1 (nucleolar and coiled-body phosphoprotein 1): S698 up
- NUMA1 (nuclear mitotic apparatus protein 1): S1862 up
- NUP107 (nucleoporin 107): S86 up
- OSBPL10 (oxysterol binding protein like 10): S507 up
- PATL1 (PAT1 homolog 1, processing body mRNA decay factor): S179 up
- PPIG (peptidylprolyl isomerase G): S356 up
- PPP1R14A (protein phosphatase 1 regulatory inhibitor subunit 14A): S128 up
- RIMS2 (regulating synaptic membrane exocytosis 2): S400 up
- RPL23A (ribosomal protein L23a): T42 up
- RPS3 (ribosomal protein S3): T220 up
- RPS6KB2 (ribosomal protein S6 kinase B2): S423 up
- SAMD4B (sterile alpha motif domain containing 4B): S592 up
- SLBP (stem-loop histone mRNA binding protein): T171 up
- SMARCC2 (SWI/SNF related BAF chromatin remodeling complex subunit C2): S302 up
- SPAG1 (sperm associated antigen 1): S418 up
- SPHK2 (sphingosine kinase 2): S387 up
- SPTBN1 (spectrin beta, non-erythrocytic 1): S2341 up
- SRRM2 (serine/arginine repetitive matrix 2): S1179 up; S297 up
- SRSF4 (serine and arginine rich splicing factor 4): S448 up
- SUFU (SUFU negative regulator of hedgehog signaling): S481 up
- SUGP1 (SURP and G-patch domain containing 1): S485 up
- TASOR (transcription activation suppressor): T921 up
- TJP2 (tight junction protein 2): S702 up
- TP53BP1 (tumor protein p53 binding protein 1): S500 up
- TPM2 (tropomyosin 2): S283 up
- TRIM28 (tripartite motif containing 28): S501 up
- TRIO (trio Rho guanine nucleotide exchange factor): S1785 up
- TRIP6 (thyroid hormone receptor interactor 6): S92 up
- ZFC3H1 (zinc finger C3H1-type containing): S949 up

Proteins with sites that go down (46):
- RGPD3 (RANBP2 like and GRIP domain containing 3): T800 down
- ZC2HC1A (zinc finger C2HC-type containing 1A): S292 down
- AFF4 (ALF transcription elongation factor 4): S814 down
- BAD (BCL2 associated agonist of cell death): S99 down
- WDR43 (WD repeat domain 43): S431 down
- LMNB1 (lamin B1): S391 down
- HDGFL2 (HDGF like 2): S652 down
- SMARCAL1 (SNF2 related chromatin remodeling annealing helicase 1): S112 down
- SYNRG (synergin gamma): T1100 down
- MACC1 (MET transcriptional regulator MACC1): S515 down
- AUTS2 (activator of transcription and developmental regulator AUTS2): S1233 down
- AFDN (afadin, adherens junction formation factor): S1799 down
- CAVIN1 (caveolae associated protein 1): S167 down
- MLF2 (myeloid leukemia factor 2): S238 down
- MKI67 (marker of proliferation Ki-67): S2002 down; S648 down
- CEP170 (centrosomal protein 170): S359 down
- DOCK5 (dedicator of cytokinesis 5): S1860 down
- NDRG1 (N-myc downstream regulated 1): S330 down
- EIF4A3 (eukaryotic translation initiation factor 4A3): S12 down
- PCM1 (pericentriolar material 1): T1294 down
- ATG2A (autophagy related 2A): S1309 down
- PRKACA (protein kinase cAMP-activated catalytic subunit alpha): S339 down
- NAV1 (neuron navigator 1): S142 down
- ADGRE5 (adhesion G protein-coupled receptor E5): S831 down
- AKT1S1 (AKT1 substrate 1): T246 down
- EPB41L2 (erythrocyte membrane protein band 4.1 like 2): S598 down
- VASP (vasodilator stimulated phosphoprotein): S239 down
- SLC4A1AP (solute carrier family 4 member 1 adaptor protein): S82 down
- AHNAK (AHNAK nucleoprotein): S5830 down
- DNTTIP1 (deoxynucleotidyltransferase terminal interacting protein 1): S161 down
- PPP1R12A (protein phosphatase 1 regulatory subunit 12A): S995 down; S507 down
- SRSF11 (serine and arginine rich splicing factor 11): S449 down
- PDAP1 (PDGFA associated protein 1): S178 down
- MEPCE (methylphosphate capping enzyme): S152 down
- PPP1R13L (protein phosphatase 1 regulatory subunit 13 like): S280 down
- PHIP (PHIP subunit of CUL4-Ring ligase complex): S1315 down
- TUSC2 (tumor suppressor 2, mitochondrial calcium regulator): S50 down
- SYNE1 (spectrin repeat containing nuclear envelope protein 1): T8360 down
- TPD52L2 (TPD52 like 2): S166 down
- RAP1GAP (RAP1 GTPase activating protein): S484 down
- PIKFYVE (phosphoinositide kinase, FYVE-type zinc finger containing): S1544 down
- HNRNPM (heterogeneous nuclear ribonucleoprotein M): S575 down
- PLEKHH2 (pleckstrin homology, MyTH4 and FERM domain containing H2): S459 down
- RIPK2 (receptor interacting serine/threonine kinase 2): S393 down
- REXO4 (RNA exonuclease 4): S15 down
- CLN3 (CLN3 lysosomal/endosomal transmembrane protein, battenin): S12 down

Proteins with sites that go both ways (1):
- MTFR1 (mitochondrial fission regulator 1): S290 down; S119 up
